Set: Melanomas Pre Mapki Treatment GSE75313 5
Species: Mus musculus
Database: Enrichr library RNAseq Automatic GEO Signatures Mouse
Study: GSE75313
Set type: genes differentially expressed between conditions of a GEO RNA-seq study

Up-regulated or higher (250):
5031439G07Rik, A2m, Adam8, Adamtsl1, Adcy5, Adh1, Adrb3, Ahcyl2, Ak4, Alas1, Aldh1l1, Amy1, Angptl4, Ank1, Aoc3, Arhgap20, Atp8b1, BC067074, Bcat1, Bend5, Bhlha15, Bhlhe41, Bicc1, Btbd17, Btg2,
C2, C3, C4b, C7, C9orf72, Cbarp, Ccdc80, Ccn2, Cd209b, Cd276, Cd37, Ces1f, Cfi, Chchd10, Chl1, Cmah, Cmbl, Cmip, Col6a2, Col8a1, Comp, Coro2b, Cplx2, CR974586.5, Crip2,
Crlf1, Csnk2a1-ps3, Cxcl13, Cxcl14, Cyp1b1, Cyp2e1, Cyp2f2, Cys1, Dbx2, Derl3, Dlc1, Dpep1, Dpt, Dpyd, Ecrg4, Egr2, Eif2s3y, Ephx2, Evi5l, Fabp4, Fbln7, Fgf18, Fkbp14, Flt1, Fmo2,
Folr2, Fos, Foxs1, Fstl3, Fxyd1, Fxyd2, Fyn, Gas7, Glb1l2, Glis3, Gpd1, Gprc5c, Gpt2, Gramd2b, Gse1, Gstt1, Hbegf, Hcar1, Hhipl1, Hk2, Hmcn2, Hoxa10, Hoxc10, Hp, Igha,
Ighm, Ighv1-18, Ighv1-19, Ighv1-53, Ighv1-55, Ighv1-64, Ighv1-72, Ighv1-76, Ighv1-82, Ighv2-2, Ighv2-9, Ighv5-4, Ighv5-6, Ighv6-6, Ighv7-1, Ighv7-3, Ighv8-5, Igkc, Igkv1-110, Igkv1-117, Igkv12-46, Igkv14-111, Igkv14-126, Igkv15-103, Igkv16-104,
Igkv17-121, Igkv17-127, Igkv2-109, Igkv2-137, Igkv3-10, Igkv3-12, Igkv4-57, Igkv4-57-1, Igkv4-59, Igkv4-68, Igkv4-86, Igkv5-39, Igkv6-17, Igkv6-20, Igkv6-23, Igkv8-19, Iglc1, Iglc2, Iglc3, Iglv1, Il17ra, Inmt, Irf4, Itga11, Jchain,
Kcnb1, Kdelr3, Klf10, Klf14, Klhdc7a, Klhl1, Lipe, Lmcd1, Lpl, Lrg1, Lrp5, Lrrc32, Lum, Lyl1, Lyz1, Mdk, Metrnl, Mfsd6, Mgll, Mgst1, Mink1, Mob3a, Mpz, Mucl1, Mzb1,
Nacad, Nfasc, Nhlrc1, Nid1, Npas2, Nphp4, Nptx2, Nrcam, Ntrk2, Orai1, Ormdl3, Pcdhgb2, Pde8a, Phf24, Pknox2, Pla2g5, Plekha4, Plekhb2, Plin4, Pltp, Pnck, Pnpla2, Pon1, Prelid2, Prkar1b,
Prkx, Pstpip1, Ptch2, Ptpn18, Pxdc1, Rab15, Ramp2, Rarres2, Rasl11a, Rhoq, Ror2, S100a1, Cd36, Scn1b, Serpina3n, Sfrp5, Shc2, Slc1a3, Slc22a3, Slc36a2, Slc38a10, Slc43a1, Slc44a1, Sncg, Sod3,
Srgap1, St6galnac5, Stbd1, Steap4, Stk32b, Syngr2, Tagln, Tgfb1, Tgm2, Thbs1, Thbs2, Timp4, Tmem38b, Tmod1, Trabd2b, Trarg1, Tubb2a, Ucp3, Wfdc1, Wnt11, Xbp1, Zbtb16, Zfpm1, Zswim6, Zyg11a

Down-regulated or lower (250):
Sephs1, Tspan11, Hjurp, Cenpk, Larp7, Aurkb, Ptma, FUT10, Hmgb3, Hirip3, Amot, Kntc1, Cenph, Laptm4b, Cdc25c, Zfp266, Tgfb3, Trps1, Rfc3, Pcdh17, Fanca, Plk1, Tfap4, Fbxo5, Melk,
Smc4, Smc3, Hbb-bs, Dtl, Nuf2, Ckap2, Nedd4, Topbp1, Mpv17, Pmf1, Six4, Nusap1, Gulp1, Gxylt2, Ncapg, Zfp608, Lbr, Cdca2, Tacc3, Cep89, Mad2l1, Nek2, Cenpp, Wdr6, Ro60,
Kiz, Dhfr, Asph, Kif20a, Zfand4, Ndc80, Neo1, Ppig, Msh2, Flrt2, Lrig1, Chaf1b, Dnmt1, Lamb1, Kitl, Anln, Mns1, Hmgb1, Pask, Cenpf, Tram1l1, Ttk, Tfdp2, Zfp65, Cdca8,
Spag5, Cdca7l, Pclaf, Zfp462, Kifc1, Stil, Lancl2, Dkk2, Tbl1xr1, Prrx1, Aspm, Pold1, E2f7, Cenpn, Depdc1a, Ypel1, Duxbl1, Galnt7, Sack1d, Kif23, Chaf1a, Smc2, Rad51ap1, Mdc1, Rrm1,
Pbrm1, Ccna2, Ect2, Ncapg2, Phip, Alas2, Ccnb2, Dbf4, Tyro3, Mcm6, Esco2, Tenm4, Shcbp1, Lmnb1, Scml2, Bub1b, Nphp1, Ska3, Foxo3, Kif4, Hmgb2, Hs6st1, Clspn, Cdca3, Dync2h1,
Pole, Cdc20, Ccnb1, Pimreg, Cenpe, Cntln, Resf1, Kif20b, Acp3, Klhl23, Uhrf1, Mcm3, Usp1, Ncapd2, Kif15, Dlg5, Arhgap11a, Lars2, Tmem237, Rpl10a-ps1, Bex3, Zfp52, Brip1, Srl, Abhd17b,
Sesn3, Igfbp4, Mastl, Maoa, Fads2, Incenp, Prr11, Fads1, Hmgn2, Dlgap5, GM15662, Psip1, Birc5, Gas1, H2ax, Foxm1, Lig1, Ckap2l, Rfc5, Kif2c, Cldn12, Racgap1, Tmem184c, Cit, Nr2f1,
Dek, Kif14, Kif11, Stmn1, Suv39h1, Atad2, Tmpo, Plac1, Mcm2, Tpx2, Cibar1, Brdt, Hmmr, Sema5a, Spc24, Kif22, Tk1, Tcf4, Slc30a4, Sertad4, Trib2, Zfp1008, Cdk1, Prrg1, Cc2d2a,
Ezh2, Mcm5, Diaph3, Bard1, Trpm7, Zfhx4, Sgo2a, Rgma, Nfib, Nuak1, Suclg2, Meis2, Sytl4, Arhgap24, Prc1, Gmnn, Wdr90, Pank1, Myo6, Rab11fip2, Cenpl, Pbk, Neil3, Gabpb2, Ift74,
Capn6, Gpsm2, Cip2a, Iqce, Knstrn, Haus4, Pbx1, Ticrr, Mcm7, Rftn2, Phf6, Gabpa, Plk4, Trim59, Mki67, Hells, Uevld, Ccdc150, Zwilch, Pdlim2, Ercc6l, Rhobtb3, Ssbp3, Kansl1l, Mcm10
